Organism: Mus musculus (genes given as human orthologs)
Source: Harmonizome dataset RummaGEO Drug Perturbation Signatures
Set type: drug perturbation
Association: gene-drug perturbation associations by differential expression of gene following drug perturbation
Measurement: gene expression by RNA-seq

Increased expression (530):
GJB4, GNAI1, ARHGAP36, FBXO17, MYO10, GAMT, MSRB3, CCN3, TPM1, C1QTNF1, SMARCA1, GSN, ARHGEF19, SARM1, CHRNA5, GPNMB, EBPL, FOXG1, ZNF579, PBXIP1, NUMA1, RFTN2, MRGPRF, TLR7, BAALC,
FKBP8, FLNB, RPGRIP1L, FTO, LTO1, MXD4, EPHA7, PRSS23, TIMP2, SOD3, IRAK1BP1, POGLUT3, KLHL26, SAMHD1, SNAPIN, VEGFD, ATXN7L1, ARVCF, NUAK1, SNTA1, TMEM44, SHROOM1, ID3, TRIP6, AVPR2,
REP15, SFXN4, ADRB2, OSBPL3, NFIB, ATP2B4, LCTL, APH1B, SSPN, TTC23L, ARSJ, NQO1, IL15, ASTN2, TPM4, HECW1, XAF1, OGN, CLN6, SH3BP4, SLC31A2, ARHGEF10, VWA8, TCEAL5, RIGI,
FBXO25, THBS1, MDH1, ODAD3, DYNLT3, FKBP14, FAT4, CEP15, GALNT13, SLC49A3, LRRN4CL, NCALD, SLC22A14, APOB, SLC38A3, TAS1R2, PARVA, BRINP3, CCN1, CASD1, ARHGEF18, SDC3, SHISA4, WDR17, KCTD1,
ADAMTS6, CGREF1, CALHM5, SH3BP5L, KIAA0408, GLIPR1, TBCCD1, MME, PLAAT3, CLSTN1, ZC4H2, ITGB8, IDS, CSRP1, BMPR1B, MPP1, DUSP14, ZDHHC15, PLA2R1, ABCD1, CAVIN4, ELMO1, NEDD4, CTPS2, EPDR1,
TPM2, PTGR1, CYS1, TM4SF1, TCTA, SORBS2, PRR7, TNFRSF11B, AKAP6, TMEM130, CDH12, MYL10, SIPA1L1, TMOD2, CRPPA, VEGFC, GAB1, P4HA3, PODNL1, REL, GLT8D1, PDK4, KCNU1, ORAI3, ST3GAL2,
MAOA, GPR173, FREM1, L3HYPDH, CTNS, OPTN, PRSS51, AK1, RAB8B, SPTLC3, LIN28B, LYPD6, PKIA, FYB2, GDPD2, CCDC122, FAR1, AXIN2, TANGO2, CCL2, COL11A1, TUBB2A, SFXN3, WWC2, HTRA1,
HERC6, LOXL4, GNB4, AOPEP, C4orf33, ENOX2, CRYGS, NEK3, PRDX2, GOLIM4, CSTPP1, SERINC1, PSCA, IKBKG, MGLL, RASSF9, PHKA2, RND3, SYT11, VCL, SPHK1, GPLD1, ZNF672, TGFB2, SCN3A,
OPRL1, SLC27A5, TSPAN4, SH3BGRL, F8, CNN2, PIK3R1, IL17RC, TSGA10, DSE, PALLD, MUSTN1, PTPRK, COLQ, SPARC, AKR1A1, LAMC1, SLC25A20, NPY1R, CTXN3, MISO1, TMEM86A, C1orf216, TRIM2, SYBU,
FZD6, TGFB3, CD24, TTC28, ATL1, DSPP, SSC5D, CCDC102A, UROD, LRRD1, FST, ATL3, STARD13, TMTC4, LRRC73, ARMC9, FAM120C, CITED2, CHRNA3, PAPPA, ARHGEF17, LXN, TCAF1, WNT2, GPRIN3,
GJA1, VNN1, CALHM2, MRGPRE, NPAS2, AAMDC, ACAA1, DNAJC12, MTCL3, KCNE2, TNFSF12, ATG4A, COL12A1, ETFDH, FHOD3, ZFP90, LRRC75B, MICU2, CA13, COMT, PARP12, SEMA3D, NAP1L2, ADCY9, LINC02268,
BORCS8, PTCHD4, FZD8, MEGF9, CCDC80, KIFAP3, TNFRSF19, PRKD1, FOSL2, RBM20, NEU3, LIMS1, LPAR4, CNN3, GLS2, UBE2U, SYNPO2, GALNT9, WDPCP, ARHGAP24, NTN1, PBX1, ZC2HC1A, PGRMC1, PTGER4,
COL1A2, GABRA3, MCF2L, RPRM, MMP11, TAX1BP3, CHMP4C, PRKCI, ATOH8, ADAMTS5, TENT5C, ANKRD1, FILIP1L, IRS2, GRM4, ARL6IP5, MCTS1, FTL, CLXN, ULK2, INHBA, DECR1, TTYH2, RASL12, CHP1,
CD99L2, ILK, FRMPD4, LACTB, VPS41, PGBD5, TJAP1, TMEM260, LRRC4C, STXBP6, DLK2, ENTREP3, ADGRF5, ANXA6, OMD, ITGB5, ADCY7, TRPM8, FAM135B, FSCN1, CCDC28B, TGFBR2, KANSL1L, CCN4, CACNA1A,
PLXNB3, C1QTNF6, TNRC18, EPB41L2, LRRC15, BCL11B, ACOT9, PTPRD, CAVIN2, GRIA3, CPT1A, NRP1, RSU1, RAB9A, ENG, WDR45, GUCY2F, IL18, THOC7, VPS35L, SYTL2, PDGFC, AJUBA, LURAP1L, CYP1B1,
TNS3, EDN1, FNDC7, ISLR, GZMB, IL1RAPL1, SCRN1, GTSF1, CYP39A1, INVS, ABLIM3, SOHLH2, CHST3, CA5B, SSTR3, CTNNBIP1, CLVS2, TMEFF2, TEX264, HEY2, NME5, BDNF, XKR4, EPB41L4A, THSD1,
LHFPL1, KANK2, TG, FOXP1, C1RL, VCAN, TUFT1, EMILIN1, MAGI3, UBD, TSPYL5, MAN2B1, BCAS3, PALMD, FAM32A, LMO7, FKBP10, TRPV6, PDE8A, DENND2B, ABRACL, SEMA3A, GALNT10, KIF5A, IL33R,
EPHB6, SLC49A4, TNK2, PLSCR4, CCDC9B, CEP126, RGS10, AMOTL2, SEMA4F, ADAMTS9, MASP1, RCAN2, GASK1A, PPM1E, CACNG6, SRPK3, TIMP3, CRISPLD1, TSPYL1, PLSCR2, GRB14, ITPRIPL2, COBLL1, CSF1, GDF5,
CDKL1, ATP6V0A4, MCUB, CYP26B1, TAPBP, EDA, GXYLT2, LAMA2, KCTD17, CDH2, RAB30, MYL9, BEX3, MFAP5, ORM1, MAGED2, C1orf198, RANBP17, SUN2, TOGARAM2, FGD3, XPNPEP2, KIRREL3, RTL3, CAV1,
SCN2A, RIMS2, ANXA1, LARGE1, VCF2, NTN4, PTCH1, DIO3, PLPP1, TSPYL4, COQ3, LHX1, UCHL1, SNX16, MYL6, ST3GAL5, LPAR1, TRMT2B, KCNA4, FANCG, NAAA, KIF9, PCDH18, TMEM67, PEX13,
WNT4, S100A4, ADGRG6, EPB41L1, SSBP2, CYLD, COLEC10, SHANK2, TXLNB, MCC, SLC28A1, ACTA2, LONP2, C5orf15, ANKRD55, CAVIN3, RAB36, PCOLCE, CCN5, NEURL1, THEMIS, PARP3, CALD1, FAM110B, THSD7A,
SMAD9, SLC2A13, ACADVL, KALRN, KLHL22

Decreased expression (506):
PTGS1, LIF, NBEAL2, UNC13A, KCNK5, STYK1, FLT4, STARD5, ISYNA1, REEP6, DUSP4, TNFRSF12A, INSYN1, UNG, SLC14A1, ADAM17, PRXL2A, TNNT2, ZNF277, NOTCH1, PITX1, JAG1, SIGLEC15, SEMA4B, TMEM125,
SLC20A2, KRT20, RBM47, KCNH2, RUVBL2, TMEM121, JAG2, KCNN4, ATP8A1, TMEM229B, SIPA1L3, CCBE1, GAS2, RASEF, UBASH3B, ADGRA2, GRTP1, GOLM1, PTPN22, RALGAPA2, CYTH4, LMTK3, SMG7, THSD4, GFPT2,
NAMPT, JMJD7, P2RY2, TNS1, TMEM179, ARHGEF7, SERPINB2, RAP1GAP, PRKAB1, SLCO4A1, PCDH1, BDKRB2, MRPL38, RNF113A, SLC38A1, DHRS7C, SPTBN5, BPIFB4, ATF6B, SLC35H1, BMP7, FAM217B, PCED1B, CXCR3, LGR6,
GAD2, PTPN5, FGF2, CST6, DUSP6, PROKR2, EVI5, NKD2, FZD4, ZNF7, BCL2L1, EGFLAM, SLC7A11, LTB4R, ARID5A, FMNL1, RAP1GAP2, PACRG, KIF5C, RBM38, PREX1, TMEM156, PADI4, TRIM10, ITPR3,
EOMES, ZNF608, ORAI1, CHKA, ARL4A, SELE, WASL, PEAR1, MYO3B, COL18A1, ARTN, MAP2K6, ATP1B2, PRMT2IP, ACE, TSPAN2, DMKN, ZNF598, MTLN, PRR5, KLK8, RUFY4, SLC16A6, BCL2, STK40,
KDF1, AREG, FURIN, PDIA6, RPL8, GIT1, SGSM1, MAST4, RASIP1, SEL1L3, GGCT, ITPRID2, GOLM2, DLL1, CDYL2, CD276, EZR, ALPK2, CD53, PRKCD, MEX3B, CSF2, NECAP1, SLC19A2, RCOR1,
RNF213, SPP1, SLC4A11, RBPJ, MGAT4A, SLC5A11, CA8, PARVB, HOXA4, ETV5, KCTD3, RABGGTA, PCSK6, PGAP1, PTP4A3, SIRPA, ZFP36L2, DUSP5, LRFN3, DNAJC21, ZBTB42, BEND4, MRC1, INTS6L, CDK9,
RBBP8NL, DUSP2, SLC35D1, CRACDL, SEC11C, SEMA6D, SRP72, DNER, AQP8, HAP1, KCNJ4, NFYB, FAM135A, MFSD2A, LMO1, GALNT3, BHLHA15, SACK1G, FSTL4, MTMR10, PPP1R1B, DCDC2, CHCHD10, SYNGR3, IGFBP4,
ACAN, SCN8A, LDLRAP1, SPRED3, PROCR, PLK3, NOL4L, GPRC5A, SEMA4D, PHC2, SOAT1, HRH1, BCAS1, PLEKHH1, RGS2, SOX9, FOXC2, STOM, WARS1, ABCB9, SRCIN1, SYDE2, HIF1A, DENND11, EPN2,
FIP1L1, ARRDC3, DAB2, ZNF566, NIBAN1, NGFR, HK2, TMEM181, SLC13A1, MBOAT2, COPS3, ZNF23, PLA2G1B, DDAH2, DISP2, PAPLN, MCRIP2, HBEGF, PITPNC1, CDC42EP4, CD55, SLC1A5, NECTIN1, ACY3, CDH6,
MUC5B, SIPA1L2, ARHGAP22, NCOA3, MIPOL1, LGI3, NR4A1, MORC4, LIFR, PLAU, SLC20A1, UNC13C, LRATD1, NFE2L2, TRIM8, UBL3, PHLDA1, BICDL1, MYRF, UBE2QL1, DGKD, STK39, TRH, CAMK2N1, BRSK1,
SEMA7A, CKB, MEGF10, DNAAF5, STARD10, PIM3, TGFBR1, RAI14, N4BP3, SPRY4, HOMER1, CA12, YWHAG, CABP1, TCF7, SPRED1, UBALD2, ITGA7, PRSS22, CNNM4, KCNK2, TIMCC, CYSTM1, ITGA2, HMGA2,
KLF4, LAT2, SDCBP2, SCN5A, INSM1, MYH10, PAQR5, BBLN, PPP1R13B, PRSS48, CXADR, DYRK3, IL19, KCNE3, SYS1, HIC1, IDO2, UACA, SPOUT1, BMX, RBPJL, AP1S3, DHH, TNFAIP2, PPARD,
MGAT5, OAF, DOCK8, VENTX, DAB2IP, FER1L6, NRIP1, PAQR9, TMEM63B, EYA2, SEPTIN6, S100A8, LRRC66, ENTHD1, SMAD3, TBC1D1, QTMAN, ALDH1A3, NFXL1, PIK3C2B, BTC, MYOM3, BAMBI, HSPA5, SLC68A1,
FGD6, B4GALT3, NPY4R, OSGIN1, POF1B, PAWR, SPRY2, TNFSF13B, PACS1, MEGF6, BAIAP2L1, WNT7B, FOSL1, ARHGAP18, NRARP, SOCS1, SMIM36, OTOP3, ADGRE5, CDH15, SH3BGRL2, LCLAT1, KRT18, SULF2, ABCB1,
PROSER2, PHLDA2, IL33, LRP8, CERS3, CA2, ANKS1A, NPTX1, TGFA, CYB561, TMEM51, DGKK, PIEZO2, KLF5, PADI3, SLC16A1, HMGA1, DOCK4, ANKRD9, PRSS16, CREB5, DUSP9, ST3GAL1, MTCL1, PXN,
SLC2A1, RAB27B, VASP, GFRA1, ETV4, MST1R, ITGA6, CASP3, DAGLA, FZD9, SFXN5, RIN1, FAM78B, HES1, KRT39, PADI2, MALL, SLK, PRKG2, BRI3BP, ACSBG1, CDK20, ARHGEF4, PKHD1L1, GDPD5,
RHPN2, NFKBID, PRDM8, SLC23A2, ASAP2, GRHL2, SH3BP2, CPNE1, SCIN, RPIA, RASL11B, CDK5R2, TECPR1, IRF2BP2, TNFRSF21, SPINT2, CNKSR3, ADISSP, SH2D5, PI4K2B, SNPH, MCTP2, RUNDC3B, VANGL2, COL4A4,
PILRA, LAMB1, CCDC88C, CADM1, AGAP1, IQGAP2, TRAF4, HAPLN4, SYCE2, SMG9, IBTK, ADSS2, DOK7, PDGFRA, LAMA3, TRIB1, DCUN1D4, HID1, SLC45A3, ANTXR2, ERMP1, MAP3K6, RCOR2, IGSF5, ITGA4,
VPS37B, FXYD5, CRELD2, DDHD1, BCL2L14, EVA1C, COL4A1, FUT8, SDF2L1, SPRED2, DKK2, ZFP2, SLC2A4, MAP3K2, CRLS1, BZW2, ODC1, ONECUT2, KRT40, CFL2, SYNGR1, CTSC, LY6G6D, HAS3, DENND3,
TRIM54, KDR, SHANK3, FOXL1, F2RL1, LPCAT4

Gene list: GSE217115_3_v_0_alectinib_mouse
ea3 dmso cell line eml4 alk control time day vs ea2 alectinib cell line eml4 alk 100nm time day (RummaGEO, )
Study: GSE217115
Link: https://rummageo.com/term-search?q=GSE217115
